Organism: Homo sapiens
Source: Harmonizome dataset LINCS L1000 CMAP CRISPR Knockout Consensus Signatures
Set type: gene perturbation
Association: gene-gene associations by differential expression of gene A following perturbation of gene B
Measurement: gene expression by L1000 assay

Increased expression (250):
ZNF589, IFI27, RGS5, HSPA1A, AKR1B10, LGALS3BP, MT1E, TM4SF1, TSPAN8, MYH11, AKAP12, LSM5, RFTN1, OXA1L, PLAU, VNN1, SRPX, SGK1, PMEPA1, MAP4K4, PCSK5, BCHE, MTUS1, CAV1, NR2F2,
CDK5R1, LRRC17, MEF2C, KCTD12, ASPN, MT1HL1, SLC12A2, MCL1, NELL1, MT1G, PELI1, IFI44L, OGN, CXCL2, CRP, PRSS3, OLFML2A, MGP, ACP5, KLF4, JPT1, CHP1, IFIT3, TAGLN, DPYSL3,
FN1, ID1, EIF1AY, CASP10, EMCN, PTHLH, SOX4, THBD, TSPAN7, OAS2, AQP1, NEAT1, PLAT, GSTP1, F2RL1, PLN, MT1H, ATP10B, NPY1R, AREG, ADGRF5, MAOA, TRIM22, THBS2, CALCRL,
IKBKE, LRIG1, MT1F, ABCA8, ARHGEF7, MALL, ITGA3, LGALS4, SULT1C2, EDNRA, NES, ADGRL2, SFRP4, MX1, COL14A1, ALOX15B, JAG1, HMBOX1, DUOX2, GRK5, MSN, EFEMP1, PCDH9, GPRC5A, IFI44,
MT1X, NTRK2, SLCO3A1, CRYBG1, AQP3, HSPA6, BEX3, MAFB, TFPI2, MKNK2, SCPEP1, ACTG2, IGF1, RUFY3, SFRP1, CHRNA5, NUDT9, ZNF532, CCL21, ECM1, MCAM, MNAT1, IFI16, GARRE1, ABLIM3,
HGF, KLK10, PFKFB3, SOCS1, PTGER4, CAV2, TFF3, MMRN1, IGF1R, DDX10, RBM23, ELK3, LAMC2, FLRT3, KDR, CDH5, TIMP1, GATC, RRAD, VWF, CHAC1, GIMAP6, CFH, ARNT2, PRMT5,
FXYD5, LDB3, NKX2-1, CD40, HMOX1, PMP22, GULP1, TCIM, CNOT4, EDNRB, SH2B3, MYOZ2, SH3BGRL, RASSF2, PHACTR4, LUM, TIE1, POSTN, XPNPEP1, NFIB, IFIT1, GOLM1, DCHS1, WLS, THSD7A,
CXCL11, RAB38, PDGFD, DUSP7, DNMBP, PHLDA1, FRY, CDKN1A, ZW10, C7, LONP2, TMEM255A, PI3, CNTN1, ZBTB16, NT5E, DOCK4, HSD17B12, NETO2, ZBTB35, OGT, FGD6, RIGI, RRAS2, LSM8,
COL3A1, RABEP2, FRMD4B, GIMAP4, UQCRC2, ANKRD10, CXCL6, RNF167, GINS4, CELF2, KLK5, SNAPC3, STXBP2, CRCT1, PLXDC1, PRELP, NDNF, LHFPL6, TNFSF10, ETS2, FOXO1, FRZB, DNAJC7, TBL1XR1, GPX3,
BICD1, FCN3, TMEM100, GATA6, CXCL5, RPS6KA2, NCAPD3, CDK5RAP3, PAK1, PTPRB, CLDN5, CEP170, ADRA2A, COG5, FABP4, MLXIP, UBE2L6, PDE4B, GFOD1, XPO7, KCTD5, EIF5A, HNRNPH1, FCRL2, LINC00623

Decreased expression (250):
S100A8, CLU, S100A9, LYZ, KRT19, DSP, DLK1, LTF, POLR2D, RHOB, SLC1A3, FGFR3, ASS1, IKZF1, PPBP, S100P, PEG3, CAMK2N1, S100A12, IL2RB, RASGRP1, CST7, PROM1, FCN1, RCAN1,
CLDN4, FCER1A, PLIN2, BEX1, APOA2, H1-2, PCK2, SERPINA1, LOX, VCAM1, KRT23, HBD, MNDA, ANPEP, CLDN10, NQO2, CCDC85B, DHDDS, FBN2, AHSG, PSG5, PLCB1, SIRT3, CYP1B1, DHRS2,
QPCT, CHKB, LCN2, TPM4, PCP4, SPOCK1, OBSL1, AFP, SLC25A13, CHI3L1, F3, PLPP3, TSPAN6, PRUNE2, NPTX2, HSDL2, CRISP3, TTC38, CHST2, MDK, PTGES, FTH1, PERP, KIF2C, EMX2,
MMP9, F13A1, SPON1, GZMB, DCK, CHMP4A, SLC5A6, KAZN, FKBP11, SMC1A, CCL5, ENPP4, EYA2, PRF1, VAMP8, AMBP, CPVL, SEPTIN10, XYLT1, JUND, GPX4, AIF1, DEFA4, UBL3, SHTN1,
CEACAM8, RETREG2, NFE2, TRIB2, FBXO2, HBB, SERPINA5, GAMT, SDC2, ASPSCR1, APOA1, ENPP2, SLC2A3, MACROH2A2, CSTA, HPGDS, SERPINI1, HOXB2, GZMH, SLC14A1, CPA3, DUSP2, PLEK, ALB, TLE2,
ELN, DEAF1, LCK, SERPINF1, MPP1, MMP13, HNMT, PF4, LTBP1, ATP13A3, SUB1, CEMIP, ATP2A3, ALDH1L1, ETFA, POR, DDAH1, PPP1R2, PRODH, PTP4A2, ACSL5, KRT7, PENK, PALM, RCBTB1,
ITGA2B, SDC1, CBS, GPR37, TMPRSS4, TGFBI, YPEL5, COMP, HS2ST1, ALAS2, CDK14, SAC3D1, ACAA2, ITGB2, ROBO1, ZNF331, TYROBP, MUC16, HAS2, ZIC1, HP, SIPA1L1, CHPF, NR1D2, ZBED1,
MYBL1, CGA, TNS3, YEATS4, MGAT4B, ENOPH1, HBQ1, NFE2L2, VTN, HOXA10, SELL, FST, NSMF, ASGR2, CD14, BIN2, GNLY, ABHD4, AGT, RFK, ABCA2, AIMP1, LOXL1, STAT4, PTPN4,
GALNT1, MTRR, SLC6A8, KLHDC3, GZMK, ITGB3BP, NEK7, APOBEC3B, LEPR, TFRC, G0S2, PGLYRP1, MYCL, ZNF395, APOB, SELENOP, SIGIRR, KLRK1, ABHD11, POLE2, ETFB, FPR1, GLUD1, H2AC6, CD69,
DDIT3, CTSZ, MCOLN1, PAX6, CD2, TSPAN13, CNNM3, PIK3CB, LST1, TFR2, TWIST1, ELF3, ZBTB18, CYP17A1, RB1, UBXN6, SYNE3, ALDH4A1, LPCAT1, KIAA0513, FCER1G, DYNC1I1, CXCL12, SHLD2, DEPTOR

Set: CXCR1
chemokine (C-X-C motif) receptor 1. The protein encoded by this gene is a member of the G-protein-coupled receptor family. This protein is a receptor for interleukin 8 (IL8). It binds to IL8 with high affinity, and transduces the signal through a G-protein activated second messenger system. Knockout studies in mice suggested that this protein inhibits embryonic oligodendrocyte precursor migration in developing spinal cord. This gene, IL8RB, a gene encoding another high affinity IL8 receptor, as well as IL8RBP, a pseudogene of IL8RB, form a gene cluster in a region mapped to chromosome 2q33-q36. [provided by RefSeq, Jul 2008] (NCBI Entrez Gene Database, 3577)
Link: https://ncbi.nlm.nih.gov/gene/3577
